Set: SUCLA2
Species: Homo sapiens
Database: Harmonizome dataset LINCS L1000 CMAP CRISPR Knockout Consensus Signatures
Description: succinate-CoA ligase, ADP-forming, beta subunit. Succinyl-CoA synthetase (SCS) is a mitochondrial matrix enzyme that acts as a heterodimer, being composed of an invariant alpha subunit and a substrate-specific beta subunit. The protein encoded by this gene is an ATP-specific SCS beta subunit that dimerizes with the SCS alpha subunit to form SCS-A, an essential component of the tricarboxylic acid cycle. SCS-A hydrolyzes ATP to convert succinate to succinyl-CoA. Defects in this gene are a cause of myopathic mitochondrial DNA depletion syndrome. A pseudogene of this gene has been found on chromosome 6. [provided by RefSeq, Jul 2008] (NCBI Entrez Gene Database, 8803)
Link: https://ncbi.nlm.nih.gov/gene/8803
Set type: gene perturbation
Association: gene-gene associations by differential expression of gene A following perturbation of gene B
Measurement: gene expression by L1000 assay

Increased expression (250):
STK10 RPS4Y1 FABP4 LCP1 ADH1B TIMP3 HPGD MGLL COLEC12 INSM1 LOXL1 MEN1 GPC3 EIF1AY TGFBR3 CXCL12 PLAT CHGB OLFM1 S100B SPINK1 BEX1 FBLN1 LGALS3BP ZW10
SRPX MFAP4 DNAJA3 GATM STMN2 KDM5D C7 LPCAT1 SELENOP RET SRSF1 PTGIS LUM SST ABCA8 EMP2 CXCL14 KRT6A SERPINF1 C1R SLIT2 EPB41L3 MARCKS DCN CD81
MXRA5 PTCH1 FXYD3 NSG1 ROBO1 GNAS TUBB2B MEOX2 ADIRF SPINK5 SNAP25 PTGDS GPM6B ATP1A1 SEMA3C OXTR CYB561 FLNA FGFBP1 TRIB2 KRT5 RNASE1 EMP1 IGFBP5 NR2F1
IFI44L GUSBP3 RUNX3 L1CAM A2M SPARCL1 FBLN5 SFTPC ALDH1A3 CLIC5 CRABP2 TENT5A CPE PMP22 SLC26A2 DKK3 TSPAN8 FABP5 DHRS2 TMEM176B TMEM164 KCTD12 PCSK1 TFF3 CCNB1
ASCL1 IGFBP2 CNTN1 SYBU FEZ1 FMO2 ITGBL1 PDLIM1 PDGFD ZFHX4 CCP110 TGM2 COL6A2 C14orf132 ACKR1 PRKDC CDCA4 RABAC1 THBS1 ANK2 MID1 TFPI TSPAN13 C1QA LHFPL6
MATN2 SPON1 SHOX2 PURA MIA CD99 NEFH PTN CD320 PDGFRB DHCR24 ID4 DDX3Y PLXNC1 RFTN1 PCOLCE MFAP2 AMDHD2 CHGA TGFBR2 FAF2 MMP19 ASAP1 SLC75A1 MAEA
PER3 B4GALT5 LSP1 CDO1 TAGLN IFRD2 IRS2 LAMA4 PAX5 NRN1 AQP1 FBLN2 CACNA1A OLFM4 CACNA2D2 MOXD1 CANX FSTL1 SV2C MSX1 SPOCK2 TSPAN7 TUBB2A MREG CALCA
SGCE KRT6B CDC25B CFD FBN1 FGFR1 EHD3 MEG3 CDC42EP4 OAZ1 SOWAHC HNRNPM DSP SNAI2 TYRP1 VEGFD KRT14 SORL1 SPDL1 WLS GAS1 GLS AGPAT2 ASS1 DNAJC12
PIEZO2 FXYD6 CDH11 CEACAM1 EPHA3 MPPED2 ARID5B SMAD7 NDRG4 JCHAIN HNRNPAB LOX ITIH5 LIMA1 ELN CNN3 TMEM255A ZNF589 MFAP5 CAPNS1 SYT1 SFTPA2 P4HB PLSCR4 CD36
E2F2 CAD SV2B PPARG CCL19 CTSK CAMP ICMT DCHS1 SPTBN1 SPRY1 PRPF31 MGAT4B EDNRB DEXI EEF1A2 ACTA2 SERPINE2 MME PRPH ELOB SDC3 FOXF2 PPP2R2B RHOA

Decreased expression (249):
CHP1, XIC, PROM1, MEF2C, MAP7, HSPA1A, ENC1, CRIP1, PLAAT3, VNN1, EVI2A, SORBS2, HDAC9, VEGFA, MYB, NEU1, SLC38A1, CSGALNACT1, F2RL1, RGCC, RHOB, CXCL3, GPRC5A, ALDH2, PLAAT4,
CDKN1A, CD9, RBPMS, SERPINI1, TRPS1, STK26, NRGN, KRAS, STC1, TM9SF3, HGD, VTCN1, NAT1, CXCL8, PPBP, BBX, LSM5, MICAL2, LY75, TNFAIP3, VAMP8, NFAT5, ALCAM, TRIM13, RAPGEF2,
SHTN1, YPEL5, ATF3, CCNB1IP1, ITGAV, HSPA6, MAGEA3, NAXD, CTBS, CTSS, SGK1, UGP2, C1GALT1, INTS6, BTG2, KLHL24, PLOD2, BLNK, LRP2, TMEM106B, TPD52L1, FUCA1, FTH1, PLK2, PFKP,
ALDH1A1, SLC3A1, CXCL1, TNFRSF10B, MT1F, MICB, CITED2, BIK, KCNJ16, EFNA1, ENTPD4, TPST2, TMSB15A, WFDC2, SVIL, RAB40B, H1-2, PLK1, GLIPR1, CD1E, BID, LCN2, FXR1, METTL5, STC2,
SLC35D2, ODC1, S100A12, FXYD2, PXDC1, FCER1A, HAT1, NBEA, GUCY1B1, KLK10, CCR2, KAT6B, GALNT1, SH3YL1, ZBTB18, ICA1, SMAD3, SMURF2, CNPY3, JUP, AFF1, CMAHP, SLC2A3, DNM1L, GABARAPL1,
ITGA5, MIOS, NUP58, RABGAP1L, SIK1, STAT1, TUFT1, ARG2, ZNF124, EFNB2, AQP3, VCAN, SAT1, DUSP3, MIR22HG, MSMB, ANKMY2, TRIM8, ZBTB38, STEAP1, ZNF277, IMPA2, PDCD4, NFIL3, CXCL2,
H2BC5, SLC25A14, CASP4, ABHD2, CTSB, SH3BGRL, FA2H, CD1B, SLC27A2, RIT1, MORC4, FNDC3B, SLC1A1, NKX3-1, ADM, PHKA1, S100A8, CSRP2, PAK1, PPIB, TSPOAP1, GPI, RCBTB2, ZNF148, LYZ,
MLLT3, WBP1L, TDO2, ODR4, PCCA, RAB29, KIT, GADD45A, SLC7A7, CYRIA, MNAT1, DOP1A, CCNC, CRYM, ERMP1, TM4SF1, IDH2, SRPK2, ORC4, ALG5, FYB1, OXA1L, FZD5, FNTA, ICAM2,
AGO3, CCND2, DDIT3, UPF3A, PMAIP1, GLDC, FGB, UBE2L6, MOCOS, LYRM1, MSLN, HTATIP2, HOMER2, SH3TC1, PSPC1, HERC6, SELPLG, RCN2, NBPF10, UCP2, TG, TGIF1, CCNO, PTP4A1, SALL1,
GPATCH2, PHYH, ACSM3, TIAL1, TAL1, ABI1, DLG5, TWF1, HOMER3, NUSAP1, FGFR3, C1orf54, IRS1, FOSB, ZNF395, ABAT, ZMYM2, COXFA4, ARHGEF2, CFDP1, DEF8, KLHL21, TMEM47, NPR3
